# CPC006 NCIH2073 6H-su11652-10.0

Organism: Homo sapiens
Source: Enrichr library LINCS L1000 Chem Pert
Set type: genes differentially expressed after treatment with a drug or compound
Resource: https://clue.io/

Up-regulated or higher (98):
ADAMTS7, AFF1, AGO2, ALG12, AMDHD2, APOE, APOOL, ARHGAP33, ARHGAP35, ARID5B, ATP11A, ATP2B1, ATP2B3, ATP5F1D, ATP6V0A1, ATRX, ATXN10, ATXN2L, BAIAP2, BTF3P11, BTN2A2, CACNB2, CARMIL1, CAV1, CCNF,
CD44, CERS4, CLEC4A, COPS7B, COPS8, DAP, DCAF11, DECR2, DPYSL4, DTNA, EHD1, ELAVL1, EN1, FBXL12, FTSJ1, GOLGA1, HACL2, HAVCR1, HCG4B, HERC6, HLA-DRB4, HTR5A, HUS1, IFNGR1, IL17RC,
IRS4, ITCH, ITGA2B, ITGBL1, ITPR1, JPT2, KAT6A, KCND3, KDM6A, KIF18B, KIF5C, LAP3, LCK, LHCGR, LMX1B, MAB21L1, MAT2A, MEAK7, MTMR1, NABP1, NEU2, NOS3, NOTCH1, NPM1, NPR2,
NR0B1, NR0B2, NR2E3, OCM2, PCLAF, PLCE1, PRKCI, PTGES, PTPRC, PVALB, PVR, RAB27A, RAB3GAP2, RAP1GAP, SEC22B, SOX4, SYK, TDRD3, TGFBR2, TLL2, TNFRSF25, TOR1AIP1, XRCC4

Down-regulated or lower (94):
- ABCC5 (ATP binding cassette subfamily C member 5)
- ABCG1 (ATP binding cassette subfamily G member 1)
- ACAA1 (acetyl-CoA acyltransferase 1)
- ADM (adrenomedullin)
- ALAD (aminolevulinate dehydratase)
- ALDH9A1 (aldehyde dehydrogenase 9 family member A1)
- ALDOA (aldolase, fructose-bisphosphate A)
- ANK3 (ankyrin 3)
- ANKRD12 (ankyrin repeat domain 12)
- ANXA11 (annexin A11)
- AP3S2 (adaptor related protein complex 3 subunit sigma 2)
- ARHGAP25 (Rho GTPase activating protein 25)
- ARHGAP33 (Rho GTPase activating protein 33)
- ARID4B (AT-rich interaction domain 4B)
- ARNT2 (aryl hydrocarbon receptor nuclear translocator 2)
- ATP6V1D (ATPase H+ transporting V1 subunit D)
- ATXN7L1 (ataxin 7 like 1)
- AURKA (aurora kinase A)
- BAD (BCL2 associated agonist of cell death)
- BLMH (bleomycin hydrolase)
- BNC2 (basonuclin zinc finger protein 2)
- CASKIN2 (CASK interacting protein 2)
- CBLB (Cbl proto-oncogene B)
- CD7 (CD7 molecule)
- CD81 (CD81 molecule)
- CDC42EP4 (CDC42 effector protein 4)
- CENPC (centromere protein C)
- CHRNA4 (cholinergic receptor nicotinic alpha 4 subunit)
- CLEC1B (C-type lectin domain family 1 member B)
- CLEC7A (C-type lectin domain containing 7A)
- CLN3 (CLN3 lysosomal/endosomal transmembrane protein, battenin)
- CLUL1 (clusterin like 1)
- CNNM3 (cyclin and CBS domain divalent metal cation transport mediator 3)
- COASY (Coenzyme A synthase)
- COL4A3 (collagen type IV alpha 3 chain)
- COMMD8 (COMM domain containing 8)
- COPB2 (coat protein complex I subunit beta 2)
- COPZ2 (coat protein complex I subunit zeta 2)
- CRB1 (crumbs cell polarity complex component 1)
- CREM (cAMP responsive element modulator)
- CRYGC (crystallin gamma C)
- DDX19A (DEAD-box helicase 19A)
- DSCC1 (DNA replication and sister chromatid cohesion 1)
- EIF2B3 (eukaryotic translation initiation factor 2B subunit gamma)
- EIF5A (eukaryotic translation initiation factor 5A)
- EML3 (EMAP like 3)
- EP300 (EP300 lysine acetyltransferase)
- FAM222B (family with sequence similarity 222 member B)
- FAM50A (family with sequence similarity 50 member A)
- FKBP4 (FKBP prolyl isomerase 4)
- FOXO1 (forkhead box O1)
- FST (follistatin)
- GABRR2 (gamma-aminobutyric acid type A receptor subunit rho2)
- GDI2 (GDP dissociation inhibitor 2)
- GNPDA1 (glucosamine-6-phosphate deaminase 1)
- HBB (hemoglobin subunit beta)
- HFE (homeostatic iron regulator)
- HNRNPH2 (heterogeneous nuclear ribonucleoprotein H2)
- IDH2 (isocitrate dehydrogenase (NADP(+)) 2)
- IL1B (interleukin 1 beta)
- KIF2C (kinesin family member 2C)
- LINC00574 (long independently transcribed non-coding RNA 574)
- LMF2 (lipase maturation factor 2)
- MELK (maternal embryonic leucine zipper kinase)
- NPEPL1 (aminopeptidase like 1)
- NQO2 (N-ribosyldihydronicotinamide:quinone dehydrogenase 2)
- NRAS (NRAS proto-oncogene, GTPase)
- PIK3C2B (phosphatidylinositol-4-phosphate 3-kinase catalytic subunit type 2 beta)
- PIN1 (peptidylprolyl cis/trans isomerase, NIMA-interacting 1)
- PKLR (pyruvate kinase L/R)
- PLP1 (proteolipid protein 1)
- PLS3 (plastin 3)
- PLXNA1 (plexin A1)
- PLXNB1 (plexin B1)
- PPCDC (phosphopantothenoylcysteine decarboxylase)
- PPIG (peptidylprolyl isomerase G)
- RBKS (ribokinase)
- REEP4 (receptor accessory protein 4)
- RPA1 (replication protein A1)
- RPL18 (ribosomal protein L18)
- RREB1 (ras responsive element binding protein 1)
- SERPINB13 (serpin family B member 13)
- SLC30A10 (solute carrier family 30 member 10)
- SLC38A6 (solute carrier family 38 member 6)
- SOD2 (superoxide dismutase 2)
- SOX11 (SRY-box transcription factor 11)
- SPINK2 (serine peptidase inhibitor Kazal type 2)
- SRPK3 (SRSF protein kinase 3)
- SSTR3 (somatostatin receptor 3)
- STAT5B (signal transducer and activator of transcription 5B)
- TIPARP (TCDD inducible poly(ADP-ribose) polymerase)
- TMEM109 (transmembrane protein 109)
- ZNF586 (zinc finger protein 586)
- ZNHIT2 (zinc finger HIT-type containing 2)
